Organism: Homo sapiens
Source: Enrichr library Drug Perturbations from GEO 2014 (part 2 of 3)
Set type: genes differentially expressed after treatment with a drug or compound
Resource: http://www.ncbi.nlm.nih.gov/geo/

Up-regulated or higher, continued:
SEPTIN7, JRK, INF2, BTBD16, CTLA4, LOC439951, LMLN, LOC100506302, RPS20P27, ARRB1, SNN, PSMD7, PDGFC, CNN2, DOCK3, SLC27A1, SLC8B1, EFNB1, GJB2, UBE2F, DLG1, ADAM8, LOC100133130, FANCB, CHSY3,
LOC100505502, SF3B3, AASDHPPT, SFTPA2, AKNA, PPP1R3B, COQ9, PLAT, TFCP2, MEGF10, GINS1, SIMC1, DKFZP547L112, HSPH1, MYL11, GZMB, BAIAP2, FCRLB, LOC644189, IL22RA1, RAB11FIP2, FAM131A, TAS2R4, LEO1, ADGRE3,
PRADC1, PIK3C2B, NSMCE4A, ELOVL3, MIS18BP1, RTN4IP1, TARBP1, PA2G4, ZCCHC14, HGD, HIVEP2, DZIP1L, TMEM200C, VIRMA, LINC00482, KCNH8, PDK1, KLF16, TMCC3, ZNF251, SCAI, CLMP, H1-1, SMIM19, LOC645321,
FCGR2B, LOC151009, BRCA2, FGF2, MED28, NAT8, FBXO10, LOC100996866, DBR1, HACL1, SIGLEC15, OIP5, COL18A1, PEX14, IL4, KLF12, ATN1, FAM76B, RIMBP3, SRARP, CORT, TNFRSF25, FBP1, RAB40B, MRPS27,
CASC15, IRAK1BP1, PTTG2, ARHGAP27P1, FLJ22184, MGST2, UBE2E3, ZMYND8, ZDHHC4, AHCYL2, LOC727982, GMNN, DES, LINC00473, AHDC1, PDZD8, HIVEP3, ELOC, RXRA, PCDHA9, LOC100506125, SVIP, POU3F3, PWP1, FUCA1,
EFCAB14, ZC3H6, H2AC16, HAUS6, ELAC2, KANK1, ETAA1, MFF, HDDC2, EYA2, OR7D4, UGT2B11, TNFRSF14, ALDH6A1, CYP17A1, GINS3, LINC00612, MMS19, SGCA, PAPPA2, SNCA, LINC00467, LOC254128, RRAS, MAP2K6,
TMEM64, FCHO2, EGFL7, EBNA1BP2, SNAPC4, ENPP3, SOX5, HNRNPH3, LAMP1, ATRX, MPRIP, CACNG7, CAMK2N1, MGLL, RAB3B, SUB1, FANCC, ITPK1, ABHD1, GAL3ST3, H4C3, DCP1B, ZGPAT, DENND1A, ZNF197,
EIF4E, POTEM, GDNF, PRO1167, MAN1B1, NOL11, DYNLT3, ANKS1B, TRIM46, NPAP1, RGCC, ADAMTS3, COPS9, BCL3, PORCN, SDK2, LOC100129831, ATP11C, PTPRF, SCG5, NTM, MATN1, HACD2, LOC100130557, DEPDC1B,
IRF5, CRYBA1, EPB41L3, C11orf87, HBS1L, USP13, ANKRD53, LYPD6, MBOAT2, EP400P1, SYT11, BASP1-AS1, ZNF114, TAS2R31, SPTSSA, KLF5, LCMT2, TUBA1B, CRTC3, CDH23, LRCH1, NXF5, ARID1A, IFNLR1, FARP1,
TMEM108, RASGRP3, FBN2, YWHAB, ACTR3B, WNT5A, SEC62, PKMYT1, SHPRH, HSD17B10, LOC440894, MMP16, LOC100129250, MTLN, DYNC2I2, DNAJB5, EPC1, SEC14L5, TAF1, ACBD4, IGSF11, RBM4, FBRSL1, EPHX2, DCAF4,
FRMD8, OTC, DHTKD1, REEP1, LRRFIP1, LOC100507206, TAPT1-AS1, DPY19L2P3, CHRNA5, RTCB, PLA2G2F, GARIN1B, P2RY13, ACOT13, PHF19, RAI2, POM121, H4C4, DCD, BCHE, LOC100652791, NDUFA1, RTP4, FAM169BP, ARL3,
USF3, MRPL20, RFC5, SCARF2, PWP2, VWCE, ZNF486, SELENOW, CLRN1, RBIS, COX6A2, SHFL, NINL, CPNE5, EID2, AMDHD1, CD8B, TOR3A, GPAT2, CLCN3, CENPI, TEFM, NDUFS4, MLH1, RPL23AP82,
CPE, CYP51A1, ANKRD36C, HDAC4, DSP, NEK10, ATP6V0D2, PSG11, ART5, SIRT5, MUC22, ST8SIA4, GPR21, FAM86FP, EHMT1, LOC100134361, TTC16, PLCXD1, EZH2, HSF5, FBXL3, SIPA1L1, LINC00466, KIAA1549, DDR1,
TMPRSS6, COL17A1, FLJ11292, CA2, POU3F1, H4C8, C22orf39, LOC283663, RHBDL2, UBA6, EVA1A, TRMT10A, YLPM1, CORO6, RNF170, SLC4A9, CDO1, ATP6V1H, ACSM1, LMNTD2, IFT25, PEBP1, ACTG1, FZD8, ADAMTS6,
SNX21, FUNDC2, NR2F1, BLM, MSRA, VPS50, CALM2, PTX3, TPO, LDAH, UBR1, ISOC2, IGHV3-48, LCLAT1, LOC541473, RALGPS2, CCL26, BASP1, TBCE, TMEM54, TBX1, NFS1, MAPK11, TSPAN31, SOX7,
DYNC2I1, C8orf34, ATP5MK, MUC5AC, HNRNPU, NR1H3, TRIM24, ARHGAP4, ACSBG1, MXRA7, SCGB1C1, LOC100653060, SPI1, WASHC1, HOXB1, LINC03040, CHRNA4, CEACAM4, SLC25A1, CALN1, DROSHA, KIF11, CCDC186, ZNF396, SP4,
COL25A1, PLPP4, PPARD, HRK, MTSS1, MCTP2, ERCC6, TMEM87A, ARMC9, CDK1, PUS7, LINC02693, SMAD1, UQCRH, NSMCE3, GIMAP2, LOC729080, MGAM, SERHL2, ANO8, MNAT1, TAS2R39, NUDT9, SNRPF, SLC16A3,
REG1B, CCDC150, BUB1, ZNF80, NPEPPS, JPT2, H2AZ2, LOC400756, ENPP4, CMAHP, KRAS, EMCN, ICMT-DT, MKI67, ZNF598, PLSCR3, C1R, SEMA4F, LINC02716, SPC25, CD1B, TMPRSS9, FUT6, TDP1, MORN4,
NUP35, SS18L2, INTS9, RHPN1-AS1, CTDSPL2, KNL1, HEATR9, GUSB, HES5, RFLNB, LBX2, MET, GPATCH2, RPS21, DZIP1, YWHAQ, ACAA2, ZG16B, ADAD1, WDR38, HPS1, TCEA3, EFNA1, CD302, LRRC56,
H2AC20, LOC401433, SMG6, AQP1, RANBP1, SOX10, TCEAL8, SGCD, EML4, GZF1, SPATA31C2, FGF14-AS2, ALG13, FLJ38379, SCN2B, RUNX1T1, SASH1, DEPP1, TMEM223, WASF2, LINC00342, DEPDC1, USP33, KLHL20, CRYBA2,
TRADD, CT47A11, IQCF2, OXGR1, DTL, WDR7, TTF2, COX7C, HSPA12B, DDX47, ZBTB12, RAX2, RASGEF1A, SRRT, BPNT1, CCDC85C, CDC42BPG, RPRML, TSTD3P, SP5, DLEC1, CLDN11, BAX, TMEM161B-DT, DCUN1D1,
MAPK14, FARP2, INSIG1, HLCS, PTN, BCR, TOMM7, CSTF3, RPL27A, WARS2, LYZL4, ZNRF2P1, CFAP47, MTSS2, ARNT2, STAG3L1, CMTM3, CT55, HMGN1, C17orf78, STX2, HES7, ZFHX3, ANKRD36BP2, MAP3K15,
NFIB, PROCA1, TH, BCS1L, NEMF, MNDA, NFIC, SELENBP1, ABHD12, SSTR2, TRMT10C, HHLA1, LOC100131840, GGCT, KRTAP4-11, PCSK5, ECEL1, TIPIN, HAUS8, MSH2, UQCC3, USP43, LINC00312, SNX6, NAPSA,
LOC100505851, FAM169A, KCNK17, C5orf52, DOP1A, PGAP3, FANCM, LXN, MAT1A, LINC02381, NRCAM, PRCP, MIR600HG, SPINK13, ABI3BP, D2HGDH, JCAD, DGCR2, MAD2L1, EPHA2, COL6A5, MGAT3, TMEM143, APOO, RFTN2,
DDX43, MYRIP, FAM120C, SGSM1, TROAP, AKAP11, EPN2, C1GALT1, MYO1B, FUOM, FAM27C, RABEP1, C11orf40, ROBO2, NECTIN3, TGFBI, MMP1, ITGB2, DLC1, DNAJC27, ZCCHC7, MLNR, MRPL16, H3C8, UBAC2-AS1,
MIR99AHG, NDUFB5, TARDBP, NDUFB2, PPP1CC, HSD17B6, RBMXL1, FAM47A, LIMA1, CD63, CTTNBP2, PHEX, NCOR2, SERPINB9P1, C3orf70, OLFM1, MIR497HG, WHAMM, AGGF1, GMFG, DDX54, EDA, ST3GAL5, HAUS2, RBM12,
MIR9-1HG, MYOD1, AXIN2, LRCOL1, LYPD6B, COPS4, BMP7, FBLN5, RERGL, PLK4, MYORG, BFSP2, TM7SF3, CMTM8, STPG4, SEMA3G, DDAH2, ZFYVE16, ZSCAN20, HPRT1, SNX18, COL3A1, TMA7, RALGAPA1, HPGD,
TMED6, ABHD11, MYO1F, EMP1, GPR68, TMEM117, POLR1HASP, ZPBP, HOXB8, ASB9, C16orf82, CFAP144, FNDC11, FLJ37035, SPAG5, AP4E1, CD46, SLC4A10, FLJ43489, LRRC28, AK8, CPNE4, NFKBIA, YWHAZ, ELF4,
ST6GALNAC5, RAD54B, SPACA5, WDR3, SERPINE3, MTF1, LOC100506310, OR6N1, SKA3, PCDHB5, DUSP1, LOC100507654, CENPO, QDPR, SMCHD1, SOX3, AKT2, CFLAR, RWDD3, RNF139, PLA2G12A, NOP16, ATP5MG, GPSM3, QPCT,
LOC100289098, ZC3H12C, GHRL, PRKCA, SEPHS1, LMNB2, DNAH7, NAT2, ANTXR2, LINC02897, TUBB6, CDC73, TENT2, SYNPO2, BARHL1, CDH7, BCAT2, CDCA2, POGLUT1, TCHH, GGNBP1, PRIMA1, MRRF, ECHS1, DACH1,
MYO3A, TMEM256, ZNF726, C2CD3, PCNA, LINC02873, GRK5, APLF, AGA, LAP3, ANKRD36B, H1-9P, TTC28, CROT, S100A10, NPHP4, LIFR-AS1, BLOC1S5, IL18R1, PSEN2, LOC100270746, CAPG, MSL3, P4HTM, NAAA,
BAHCC1, ZNF160, CARD6, GLUD1, TDRD3, SERP2, ENO3, COX17, MACROD2, TRIM15, CHST14, NFYA, B3GALT5-AS1, RARS2, ASXL3, KAZN, LOC643355, ZBED1, MIER1, LRRC40, NRXN3, ZNF778, GTF3C4, LRTOMT, NCAPD2,
JAK3, GAS2L3, ATM, SAE1, GPR39, TAS2R50, DPYS, KALRN, CYP11B2, CEACAM1, POU5F1, MSH4, TTTY14, ERCC6L, TRPS1, PPP1R16A, BMP8A, ICMT, PHF2, PMFBP1, NKX1-2, HIKESHI, CEP162, KBTBD11, ST6GAL1,
WDR72, DMAC2, KDSR, PKDREJ, POMGNT2, VSTM2B, ESD, LFNG, TRPM6, MEX3D, GLRB, KRTAP9-3, RRP1B, ID2, H4C7, CNOT6, RASSF8, ACAA1, MAN2C1, ZNF345, UROS, IGF2BP3, AQP4-AS1, AKAP7, ACTG2,
NEK6, LOC100506990, TRDMT1, LHX2, FANCL, PPP2R5E, BTG3, PPHLN1, QPRT, OR4C46, RAG1, TNS4, FLJ11710, PADI2, SEPTIN10, TSPYL6, MDH2, FMO3, DDX20, LOC100128979, DNAJC18, COL4A4, TEF, NKAPD1, HSPA4,
LOC100506795, CCNL1, GM2A, S100A9, STAG3, ZNF624, SORCS1, PET100, ABAT, ORMDL2, TWNK, SCGB1D2, PRMT7, ABHD13, IL12RB2, KIRREL1, SULT2B1, ZNF280B, HHAT, HOXC9, NHLRC2, HNRNPA3, REPIN1, MOB4, POTED,
ASB2, LOC100506699, TK1, RANBP17, PURPL, CASP7, CLDN1, GNAI1, RABGAP1L, KIF9, SFXN1, NTM-AS1, TMEM127, CEP78, TMC8, HLF, DCX, INAVA, MARVELD3, DNAJC28, COCH, CTPS1, RPS6KA3, SNAPC5, PTH1R,
SPRR4, KCNE1, LOC100507347, ARMH3, XIRP2, WWTR1, TLE1, GIPR, HTRA3, BTBD7, SORBS2, DDX50, SLC24A1, BID, MUCL1, SCD5, ARIH2, IP6K2, LHFPL6, AGPAT4, HCG23, LAMA3, GRID1, OR4C3, RNASEH2C,
POPDC2, TMEM178B, IAH1, SMYD3, SP140, ATP5ME, ESYT3, BTN2A2, ICA1L, NDUFS7, ZNF124, TTC12, USP35, LOC100128511, TENM2, CHRNA7, UBE2Q2P1, LSM7, CACNA2D2, PNMA2, CEBPA, ABL2, SDCCAG8, LOC100506157, CYP2F1,
UBE2DNL, KAZALD1, CROCCP2, PAXBP1, LATS1, PIK3C2G, SYN1, RASGRF2, SLC19A3, INCENP, UBE2I, LOC648987, DLST, TIMM13, METTL21A, ABHD15, LOC100292909, COXFA4, FAM187B, HAPLN4, COA5, SHISA5, GOLIM4, TBC1D1, PDCD7,
SBSPON, DNAJC15, H2BC20P, GH2, CCDC170, AP5S1, SMIM10L2B, PPP1R8, PDAP1, NXNL1, AKR7A2, CNTF, CNTN2, TEX14, APMAP, FAP, LOC730183, BNC2, DUOX1, ZNF107, HOXB6, ADH5, PNMA1, THBS4, LPCAT1,
MT3, CPM, MIR133A1, NUDCD2, CDCA5, CNGA1, TMEM255A, ZNF704, STX17, C5orf24, TNNC2, PLEKHJ1, TLR5, ATP23, KLHL11, SAXO1, SIGLEC5, FAM184A, PRAME, RFWD3, LIG1, CHRNA9, NTSR2, GSAP, CEP135,
ROPN1L, TMEM259, RAB4A, PHF20L1, NOL9, GASK1B, SHROOM3, ACP5, ECI2, TSPYL4, MOXD1, KRT71, APOBEC3B, POU4F2, TCAP, CCDC9B, ATOH7, NTS, IGF2BP1, TNFSF15, IGFLR1, DTX4, OXCT2, COLEC12, CLUL1,
MRPS34, FOXC2, APOBEC3H, BEX3, FST, H1-2, LTO1, CFAP410, KLHL15, LOC100129572, LRRC45, SRGAP2, BRIP1, SIRT3, FAM185A, HYAL1, HNRNPA1, FKBP7, COX8A, DPYSL3, HLA-G, JAM2, EMSY, NDN, ANAPC15,
MME, MTCL2, SLC37A4, TCP10L, TENM1, ARHGEF10, RMI1, EEA1, ZBTB33, ACYP1, SPAG8, CFAP68, TTC39C, NAV1, BZW2, KRT1, STARD10, PLOD2, FN3KRP, ZBTB47, FASTKD5, XTBD1, LINC00608, ESPL1, INTS6-AS1,
MAML2, SRGAP2C, TMPRSS3, CERT1, SFT2D3, PTPN18, SOX8, PUS3, MPZL1, HMGN2, SOX6, CSH1, TIMM21, APOBEC3G, TGOLN2, SNX7, FAM81A, STAB2, CAV1, B3GNT7, MCF2L, ERMN, TMEM126A, CBX2, HLA-DMB,
SRA1, PLCE1, MESTIT1, C6orf15, NTN1, RPS20, LOC100996870, PON3, EXD1, EIF4E2, ZNF706, HPS6, PXMP2, ALG8, SPN, SEC24B, PGR, BMP2K, P2RY8, ZNF284, SCGB2A2, RPS26, PCNT, PXYLP1, L3MBTL1,
GNPTG, TGIF2, PDLIM5, LHFPL3, BICC1, ZNF804B, MROH8, PYCR2, DPM3, EMC8, CFAP119, LETM1, RALBP1, LOH12CR2, IMMT, AGBL5, MMACHC, TPR, SWAP70, COL8A2, TUB, NPRL3, RUVBL1, ADCY7, NEUROD2,
LRRC31, PRRT2, RNASE1, GAST, NCAPD3, PHACTR3, MYLK2, ZNF771, ING5, TPM4, ANKH, ABRACL, SRRM1, SLC43A3, CHDH, PCDHGC5, PRTFDC1, HS2ST1, ATXN3, LOC100268168, MYCNOS, ZNF573, GABPB1-AS1, RPRD1A, SLC25A40,
ZNF138, UROD, DEGS1, DEFB1, ERGIC1, SRP9, FAXDC2, LOC643837, PRRT3, RIPOR2, NAT14, XPA, SSBP1, TADA3, PATJ, KRABD1, LOC100287482, PDE4B, ARHGEF26, SMIM11, ACVR1C, NANOG, TMEM200B, FAM187A, HNRNPH2,
FAM20B, LOC283143, ZKSCAN1, DEFB126, PAK2, GALNT10, SLC37A2, TSEN2, SLC12A1, DUSP18, MGAT5B, BEND3, UNC79, SERPINA4, CSRP2, LOC284600, THOC2, ACOT11, SLC29A1, CRCT1, OVOL1, RAP2B, FAM238C, GSN-AS1, SHOX2,
NLK, DKK3, ADGRV1, NCKAP5, MTERF3, AGBL3, RNF220, MNX1-AS1, APLN, KLF11, RNF182, LOC100507487, PALS1, PTPMT1, SLC39A12, SLC16A14, RPL17, FCRL1, CHRM2, CIITA, ASL, IGFBP4, MRAP, ZNF630, AMIGO2,
PIP4K2A, SLC71A1, ZBED2, SLC25A5, KLRC3, KIF1C, KIF15, CDON, UBXN10, CARMIL2, ISG15, GSTA5, CCDC146, NSD2, PBX2, PFAS, GOPC, ANP32B, ZMAT4, CYTH4, SLC12A7, NALF1, CCDC3, SPSB1, LPAR4,
ZNF575, DENND5B, SPTBN4, NUDT13, TIAM2, CHRNA3, DNAH9, DGKH, CDKN1B, SYCE1L, CCN1, MAFG-AS1, PRKCH, TGM5, LEMD3, ZNF621, FBXO9, COG6, BLMH, FLJ25694, ATP7B, SCP2, SYNCRIP, PTGES3L-AARSD1, BMP1,
KRTAP1-1, HMMR, LOC100506929, TMEM220, TEX10, KRT20, TFCP2L1, LOC100506233, SAMD9, SRSF7, RMI2, ATP1B3, KLF17, MELTF-AS1, CACNA2D1, PDE11A, TSPAN19, H4C2, EXO1, IL12A, KLRC4, LOC440934, MIR29B2CHG, CIMAP3, ZDHHC15,
EFCAB11, RCBTB1, CMC2, ATP11B, GFM2, SUV39H2, LOC441666, DMBX1, CCDC171, BRAT1, KCNC1, VTI1B, FRRS1L, SEH1L, PRR5, SLC9B1, IFI27L1, ATP5IF1, DYNLRB1, UCA1, DZIP3, RANBP3L, LOC440335, MTCH1, POLQ,
ABHD16B, EVI2A, PCDHGB3, VIL1, EIF3C, KLHL6, GABRG2, SECISBP2, MMD2, LIAT1, POTEE, TRIM64, HLA-DQA1, ANKRD20A11P, POU3F2, COL1A1, ABCC4, SEPTIN7P2, LOC254057, GRAMD1B, MASTL, ABCA17P, FGFR1, CHURC1, DISC1,
CCDC39, MB, LOC283701, RLIG1, KRT35, USP6, LCE2D, MANEAL, MYH10, TRABD, AP1S1, AS3MT, IRX3, NAGLU, ODAM, ALPG, ACOX3, PLS3, IFNA21, CRAMP1, HNRNPUL2, KCNJ5, RDM1, SMARCD1, RHD,
ATP6V0A4, CASP3, CORO2A, THAP6, PLP1, RESF1, IL17RB, CCDC28B, SCEL, SH3RF1, WDR1, GRAMD2B, NOVA1, MYH13, NANOS1, GUSBP3, SYCE2, DNAJB12, RTP1, CETN3, LOC100506392, EIF4H, GUK1, RIC3, MRPL33,
SPATA16, HNRNPM, DUX4L4, PDS5A, OAS2, SMARCA2, MRPL58, LOC100505570, GLCCI1, KCNN2, MAP3K2, LKAAEAR1, NDUFB1, SPTLC2, DRC3, CYBB, KCNQ4, PIDD1, COMTD1, FLJ36840, IL13, SLC26A6, CASP16P, FOXD4, TAGAP,
FAABTP, DNAAF11, LCE5A, CNPY4, ITGA1, AGAP2, PPP1R2, LOC100129935, CEP15, ORMDL1, RBBP6, TRAK1, FUT8, BHMT, SPANXA2-OT1, RPL24, PRM3, RSPH1, HSF2, GMPR2, EPAS1, MDH1B, LOC100131262, DLG5, GPR176,
BLZF1, FLG, ZBED4, LYLDT1, RAB6B, RGS11, CUL5, INSM1, ADAM28, GPR135, TMEM191A, RPRD1B, BOD1L1, ATOX1, FNBP1L, MYL4, AIF1, DCANP1, HSD17B12, EEIG1, SMCO4, C1QL3, GPC4, LOC100129397, G3BP2,
SPRR3, GUSBP5, SSX2IP, CAND2, ZSCAN10, SLC23A3, IFFO2, LILRP2, CCT2, PDSS1, CAMK1D, TXNL4A, FILIP1, ANKRD28, GATA1, SP3, OSCP1, ZNF790, NXF2, ENPP7, EID2B, CHRNB2, PGLYRP2, RASA4, PIWIL3,
CASTOR3P, CCDC8, CIMIP1, CA14, FAM167A-AS1, C2orf68, NEXMIF, ERBB4, TNC, SCG2, MPHOSPH6, ENPP2, LOC144486, SLFN11, ATP5PO, PLEKHB1, EIF4E3, BOLA1, FBXO5, CCNF, PPIC, GPR160, RINT1, NFE2L2, CDADC1,
PAGR1, SNRPC, ACTB, HEXB, TRIP4, ZNF207, TCERG1L, CLPP, LOC100127951, NAPEPLD, SMPD4, ARHGAP23, BBS10, BACE2, ERICH1, SEPTIN11, GARIN2, KRTAP13-4, ZNF629, PLEKHA5, MSX1, ARHGAP24, PSKH2, SFRP1, TPTE2,
LINC00310, LMTK1, GATA3, NUDT16L2P, LMO7, HDHD5-AS1, ZNF711, ZNF480, PMP22, TMEM164, MMEL1, SMIM8, GPD1L, FYRD1, DKFZP761P0212, RHOT1, S100A4, PPP1R12B, METTL25, TRIQK, PLCB2, BIN1, RBMX, TCP11L1, UGGT2,
DNAH12, CARD8, F2R, RAB3GAP1, PAXBP1-AS1, KIF18B, ZCCHC17, ANAPC5, NMRAL1, RNF152, CCDC126, SMIM12, BRI3BP, FRMD6, B3GNT4, PPP1R1C, UNC80, RPE, GALNT13, CXADRP2, DOK5, H3C13, CARS2, PRSS53, GNB4,
SOX18, MAGEA1, CNGA4, TIPE3, TNP1, WDFY3, CARD10, NTAN1, STATH, TSC1, HEXIM1, ARL2BP, ERC1, HSD17B8, GLMP, LRATD2, VWDE, ALG6, SYNDIG1, SLC5A11, RO60, KIR2DS4, TMEM106B, GPSM2, ROBO3,
EFHC1, HLA-DPA1, RBMY1E, BSPRY, MLLT1, ZNF215, MICOS10, SLC4A11, MYO16, LOC100506972, SMAD2, CR1, C1QBP, GNRH1, SIK3, EVL, GEN1, HSPA8, ERCC6L2-AS1, CCM2L, CELA3B, TPTE2P3, BRS3, TGFBR3, LAS1L,
GID8, CIAO1, KIF13B, SLC19A1, ODF4, ZIC1, LPA, KIZ, TMEM121, ENOSF1, CRNDE, DNM3, CLEC4E, RBM8A, OXCT1, ZNF177, TMT1B, IFNA10, FFAR1, LINC00260, LOC221814, ADD1, C12orf60, LSM3, LINC00652,
IGSF3, GRAMD1C, FAM228A, LRRC4, INHBB, SCAF11, DET1, PMS2P3, ANKAR, HPF1, ZMYM2, MEIS3P1, ITGB2-AS1, ACAT1, OSGEPL1, NECTIN2, XYLT1, ECE2, NUDCD1, E2F2, LHPP, MTCL3, PRKD3, SACK1D, C19orf12,
PCDH8, DAB2, SP8, AFG1L, HINFP, SIK1, CCDC148, HAT1, CACNA1D, OR10H4, FLT4, TENT4A, POMT1, PCNX4, PADI1, VSIG1, TSEN34, RAB17, LOC729680, HDC, CHRDL1, TBC1D5, MVB12B, CCDC196, PLLP,
ZNF133, MIR503HG, HMGB3, GPRC5C, ACTN2, C2CD4B, GDF11, CDH11, ITGA2, PKIA, P2RY2, BTF3, CENPC, NKAIN3, RBBP9, OLFML2A, PUDP, ERGIC2, RADX, ASCL3, LRP3, HSD3B1, RELN, CISH, FGGY,
SLC25A45, ZIM2, SMIM1, MICB, RPL35A, UBL3, TMEM100, GREB1L, NPNT, ALK, SCGB2A1, DCTN3, ADAMTS19, ZNF165, LZTS2, MRPL39, GPR150, ZBED10P, CLPX, PPP2R5C, HMGN2P46, GKN1, AGRP, HS6ST2, LNPEP,
GSTT1, RTKN2, RTL8C, KIF3A, FAIM2, PIK3R5, CENPW, HHIPL1, ATRAID, HTR3A, ZAR1, SPMIP9, RUFY1, TIMM8B, DDB2, GPRC5D, UQCR10, RRP15, OAZ1, SAP18, MTMR4, MYH3, DHX9, RMDN1, TMEM185A,
SLC16A2, LOC729059, TRAPPC3L, TTC7A, ZFP62, KLRC2, LIX1, FBLN1, KREMEN2, MRPL13, DHX57, LOC90499, GALK1, DYNLT1, ARHGAP19, LOC100170939, C19orf73, HOATZ, KCNJ13, MT4, PRO2012, ZNF271P, POLR3GL, LTB, PDK3,
H2BC5, ADAMTS5, NAA38, KCNC2, HMGB1, CADM2, GPATCH4, STK11IP, USP8, ORM2, H4C12, WFIKKN2, SLC39A13, KPNA4, FAM43B, PTPRT, NBPF11, CRIP3, SUPT4H1, GIT2, FUT8-AS1, FAM111A, FRYL, FAAH2, TSHZ3,
MBNL1, MRE11, TBC1D13, MACC1, NTF4, MTERF1, CRACR2A, SERPINF1, ELL2, CRTC2, LBH, H4C1, TMTC4, GSPT1, IGFBPL1, TENM3, SOBP, SERGEF, PSMB10, DAND5, NUSAP1, KBTBD4, MGMT, ABHD6, WTAPP1,
PON2, ARHGAP17, POLI, NDUFAF5, KLHL13, FANCD2OS, WWOX, RGS8, ERBB3, MTA3, LOC100506282, FAR2P1, ADCY9, DAPK1, GGA2, SVBP, NAALAD2, GOT1L1, GPR143, DHX33, GBP1, ATG16L2, XYLT2, UBE2A, MYBL1,
ANKRD20A5P, SARS2, GSTA1, IZUMO1, FATE1, CD70, GCGR, GJA3, SV2B, LOC145757, BATF3, LOC100128682, TRERF1, CYP26B1, MED17, MELK, SPINK6, PDXDC1, PLVAP, PRKCZ, HPGDS, RHOXF2, FREM1, B3GLCT, RBP2,
LOC100996595, FBXO25, CCDC14, FAR1, PAGE2, KMT2C, METTL15, BRINP3, IL36A, OSBPL5, PTRH1, PPP1R12A, SPINT2, GTF2H5, AGTPBP1, C1QTNF1, CACNA1B, F12, MRAP2, VSIG10, NHSL3, SRMS, IL27RA, FZD3, NRAP,
TUBB2A, MAB21L3, HAUS1, DEFB123, CLEC2D, ZC3H7A, SPHAR, TNFRSF19, SBK2, ALG10B, AFF2, PLXNA1, LAYN, TSBP1, ECRG4, TRPM2, INE1, FLJ40536, GCFC2, CD86, TPM3, POLR2F, SLC17A9, NDUFC1, PAIP1,
BCORL1, CHI3L1, REPS2, GNRHR, CDAN1, BANK1, MSTN, UBL5, DHDH, TRMT9B, LOC729444, FAM133CP, ANKHD1, RAB38, PRELID2, CASP9, GHR, UBE2QL1, SRSF10, OGFRL1, DPYD, ARHGEF38, TOB1, LCA5, PPP1CB,
MAP4K4, ZNF493, CCDC138, H2BC10, RAB9B, TIMP2, TNN, UBE3C, ATP1B1, DECR2, VSIG10L, NAT1, XRCC6, KLHL27, RAD51C, GON4L, UHMK1, ADGRL1, FAM209A, PRR11, CISD3, C18orf54, ERV9-1, LMCD1, RILPL2,
NR2F2, NUDT19, RAB15, H2BC9, AHSG, F11R, PRO1082, LIMCH1, PDCL3, KCNA3, RPL15, LYG2, H4C11, FIRRM, PRKAR2A, CCDC88C, SNORA78, CABIN1, CBR1, TM7SF2, NPAS3, ALPL, ZNF33B, ZNF789, ICE2,
VEZF1, ECT2, TRPM3, MMP12, FER1L5, TUBB2B, EPRS1, EFCAB10, PTK2, TRIM13, RNF167, MORC2-AS1, BIK, LINC02691, SENP5, VIT, SETD6, CST2, B4GALT5, CLDN18, LOC389199, MYBPH, POLR2M, PTPN3, MED22,
RFC4, GLCE, FZD4, SLC7A6OS, KIAA0040, ANP32A-IT1, CREM, PPIG, PPIL1, ARPIN, DUSP2, PART1, PSMF1, TRIP11, CHTOP, ZC3HAV1L, LOC100128644, NR4A1, LOC100507308, LOC650226, PEX26, SAFB, FTMT, RBM17, NOL3,
LRRC10B, MPP7, SIAE, POU6F2, FASTKD4, CAHM, TBC1D32, UBOX5, PINX1, LOC100506775, EFHC2, SURF6, DRC11, TNFRSF11A, RPL27, ARHGEF40, FLJ37798, ONECUT1, RALB, ZNF521, GGT6, SAP130, H2BC21, RBP1, POLD1,
ATP6V0C, AMY1C, LOC728558, KRT6A, CEP43, ELFN2, BCAR3, CKAP2, SHH, RFX1, MEP1A, ZP2, MELTF, SIT1, HYKK, LOC100506388, TAS2R13, OCLM, LRRC8A, SIDT2, ALCAM, MCM3, HAS2, MRPL43, BLVRA,
RABL6, GPN3, CDS2, AVEN, SPECC1, FA2H, TMPRSS2, RUFY2, COMMD1, RAMP2, CAMKK2, MAL2, POP7, MPPED2, PFKM, HERC1, VEGFC, ASPM, ANKRD18DP, RC3H2, LPIN2, CLEC2B, ERLIN1, ADAMTSL1, SOX1,
AKR7L, TRIM42, DUSP16, ZNF738, TXK, LINC00328, SOCS3, PIK3R1, CSPP1, EXTL1, PDE4A, CATSPER2, GCRG224, SPA17, KBTBD3, ZWINT, ZMYND11, COX15, ZNF605, ACSL6, LRRC73, PRM1, PBX4, NCBP3, ADAM21

Gene list: alitretinoin homo sapiens gpl6480 gse43090 chdir
Study: GSE43090
